Organism: Homo sapiens
Source: Harmonizome dataset LINCS L1000 CMAP Signatures of Differentially Expressed Genes for Small Molecules
Set type: small molecule perturbation
Association: gene-small molecule associations by differential expression of gene following small molecule perturbation
Measurement: gene expression by L1000 assay

Increased expression (161):
1060P11.3, ABAT, ADD3, AHCYL1, AKR1B1, ALDH4A1, ALDOC, ARHGAP29, ARL3, ASMTL, BBLN, BBX, BNIP3L, CALU, CAP1, CCNG2, CD9, CDKN1C, CLDN3, COMP, CORO1A, CTH, CYLD, DHRS2, DNAJB1,
DNAJC12, DUSP10, DUSP6, DYRK3, EAF2, EFNB2, EGR1, EIF5A, EIF5B, ENPP1, FBLN5, FCGBP, FDFT1, FOLR1, FOSB, FOXO1, FOXO4, G6PD, GADD45B, GJA1, GLRX, GMCL1, GNAI2, GOLGA7, GPX3,
GRK5, GSDMB, H1-2, H4C3, HEBP1, HERPUD1, HES1, HIBCH, HSPA1A, IDI1, IER3, IFI44L, IFI6, IFIT1, IFT20, IGFBP5, INHBA, INSIG1, ISG15, JUNB, JUND, KLHL24, KRT81, LGALS1, LPIN1,
LRCH4, LUC7L3, MAN1A1, MCAM, MCOLN1, MEG3, MIR22HG, MLF1, MT1E, MT1F, MT1G, MT1H, MT1X, MUC2, NBPF10, NCOA3, NEU1, NHERF1, NMT2, NOSIP, NOTCH1, NPC1, NR4A1, NT5E, OAT,
OLFM4, PAPSS2, PBXIP1, PCSK5, PDPK1, PEG10, PEG3, PHKG2, PHTF2, PLA2G15, PLAT, PRAF2, PRKAR2B, PRSS2, PRSS3, PSD3, PTGER4, RAB11FIP1, RAD9A, RAP1GAP, RASA4, RBP1, RCAN1, REG1A, REG1B,
REG3A, RGS10, RGS16, RGS2, RHOBTB3, RND1, RNF167, RNF24, ROGDI, RSRP1, RTN2, SERPINA5, SGK1, SLC46A3, SRGN, SST, STX1A, STXBP1, TACC1, TBPL1, TCFL5, TFF3, TKTL1, TOB1, TRIB2,
TRIM2, TSPAN7, TTC3, TUBA1A, TUFT1, UCP2, WDR47, WFS1, WIPI1, YWHAB, ZBTB35

Decreased expression (108):
IGFBP6, CAD, S100A8, KRT18, ALDH5A1, MRPL57, SDC1, NETO2, PUDP, CTPS1, EREG, ADORA2B, FHL2, TRIM29, LTF, NSMAF, COA3, USP7, AIM2, AHNAK2, ECPAS, NME4, PDZK1IP1, DKK1, HDGF,
GSAP, TNFRSF21, KEAP1, S100A7, CA12, TLCD3A, FERMT1, AQP3, GLUL, EMG1, BEX3, FOSL1, KLK11, ALDH3A1, SERPINB1, ANP32B, S100A10, JADE2, ZMYND11, PMF1, SENP6, MSLN, ZBTB20, CRISP3, LMNB2,
PLBD1, TCERG1, POLE2, NUP62, SINHCAF, CYREN, C1orf116, SLC27A3, PHLDA1, COMT, CKAP4, F13A1, PRC1, LRRC41, STAT6, IRAK1, MYC, RREB1, HSPB8, RCN1, LARP1, SMAGP, LAMC1, PIK3C2B, GZMB,
DCTD, PERP, FOXM1, POGK, ATF5, TNNC1, S100A9, FBXW4, PLK1, SLC7A1, DENND2D, ZNF512B, PDGFA, UBE2E3, KRT6A, EMP3, NIBAN1, NFKBIA, YBX3, MICALL1, MTMR1, HACD1, RBMX, COCH, MAPK13,
IGF2BP3, CAPN2, HOPX, TLK2, TRIP6, INTS3, INAVA, TSPAN8

Set: BRD-A19037878_trichostatin A_AGS_6.0_h_10.0_um
